Markers Of Raphe Nuclei Of Medulla In Myelencephalon PMID22996553
Homo sapiens, Enrichr library HDSigDB Human 2021

Study: PMID:22996553
Set type: gene signatures collected for Huntington's disease research
Resource: https://www.hdinhd.org/

Genes (64):
- GATA2 (GATA binding protein 2)
- HTR1A (5-hydroxytryptamine receptor 1A)
- PRSS12 (serine protease 12)
- CAMK1G (calcium/calmodulin dependent protein kinase IG)
- NGB (neuroglobin)
- GCH1 (GTP cyclohydrolase 1)
- GABRQ (gamma-aminobutyric acid type A receptor subunit theta)
- GPX3 (glutathione peroxidase 3)
- NECAB2 (N-terminal EF-hand calcium binding protein 2)
- ZCCHC18 (zinc finger CCHC-type containing 18)
- AGTR1 (angiotensin II receptor type 1)
- CNN1 (calponin 1)
- CLEC18C (C-type lectin domain family 18 member C)
- KLB (klotho beta)
- GCHFR (GTP cyclohydrolase I feedback regulator)
- SYTL5 (synaptotagmin like 5)
- CARTPT (CART prepropeptide)
- TPH2 (tryptophan hydroxylase 2)
- GABRE (gamma-aminobutyric acid type A receptor subunit epsilon)
- WNT2 (Wnt family member 2)
- CITED1 (Cbp/p300 interacting transactivator with ED-rich tail 1)
- SLC6A4 (solute carrier family 6 member 4)
- NKX6-1 (NK6 homeobox 1)
- SCN9A (sodium voltage-gated channel alpha subunit 9)
- CLEC18B (C-type lectin domain family 18 member B)
- HS3ST2 (heparan sulfate-glucosamine 3-sulfotransferase 2)
- GATA3 (GATA binding protein 3)
- RIMBP2 (RIMS binding protein 2)
- VAT1 (vesicle amine transport 1)
- PCDHAC2 (protocadherin alpha subfamily C, 2)
- SHOX2 (SHOX homeobox 2)
- FNDC9 (fibronectin type III domain containing 9)
- DDC (dopa decarboxylase)
- DHRS2 (dehydrogenase/reductase 2)
- PEG10 (paternally expressed 10)
- CADPS2 (calcium dependent secretion activator 2)
- NPNT (nephronectin)
- SAMD3 (sterile alpha motif domain containing 3)
- GLRA2 (glycine receptor alpha 2)
- AMIGO2 (adhesion molecule with Ig like domain 2)
- KRT19 (keratin 19)
- TAC1 (tachykinin precursor 1)
- COL5A2 (collagen type V alpha 2 chain)
- DLK1 (delta like non-canonical Notch ligand 1)
- TRH (thyrotropin releasing hormone)
- ODAPH (odontogenesis associated phosphoprotein)
- CLEC18A (C-type lectin domain family 18 member A)
- NCALD (neurocalcin delta)
- DNAJC12 (DnaJ heat shock protein family (Hsp40) member C12)
- GAP43 (growth associated protein 43)
- DAPL1 (death associated protein like 1)
- MAOB (monoamine oxidase B)
- FEV (FEV transcription factor, ETS family member)
- SH2D1B (SH2 domain containing 1B)
- ADRA1B (adrenoceptor alpha 1B)
- HTR1D (5-hydroxytryptamine receptor 1D)
- MYO5B (myosin VB)
- SLC18A2 (solute carrier family 18 member A2)
- SORCS1 (sortilin related VPS10 domain containing receptor 1)
- ZCCHC12 (zinc finger CCHC-type containing 12)
- GNG2 (G protein subunit gamma 2)
- TACR3 (tachykinin receptor 3)
- NDNF (neuron derived neurotrophic factor)
- SAMD11 (sterile alpha motif domain containing 11)
